# CRCGN017_MCF10A.WT.HP_24H:H08

Organism: Homo sapiens
Source: Harmonizome dataset Carcinogenome Chemical Perturbation Carcinogenicity Signatures
Set type: small molecule perturbation
Association: gene-small molecule perturbation associations by differential expression of gene following small molecule perturbation
Measurement: gene expression by L1000 assay

p-rosaniline.hcl 33.66 um perturbation at 24 h in MCF10A.WT.HP (Carcinogenome)

Increased expression (595):
HMOX1, SLC3A2, MTHFD2, TXNRD1, CXCL2, ADO, TBPL1, CARS1, GRB10, FYN, ARHGEF2, SQSTM1, SLC1A4, FOXO4, AARS1, PCK2, GFPT1, PYCR1, CEBPG, LOC128125814, MYLK, PHGDH, SLC7A11, GARS1, CHIC2,
GLRX, SNX6, ADGRE5, ATF4, PSAT1, INPP4B, MCOLN1, ADGRG1, SHMT2, MAP1LC3B, TXLNA, YARS1, TRIB3, XPOT, CCDC92, NIBAN1, SYNE2, CDPF1, NOSIP, CHAC1, BAMBI, BTG1, SEPHS2, H1-0, VAT1,
GATA2, ATF6, TERF2IP, IFT20, LSR, WIPI1, STC2, MAPKAPK5, VSIG2, GCC1, KIF13B, ALAS1, FHL2, OARD1, MARS1, LARP6, H2AC6, H2BC21, TMEM59, ATF3, INTS6, DNAJB2, PMAIP1, ACTMAP, NUP58,
DNM1, NFIL3, HBA1, ATG2B, TSC1, TM9SF3, H2BC12, SARS1, UBQLN2, TMUB2, HMGCL, NARS1, KLHDC4, PIGV, TIPARP, ASNS, H2AC19, RAP2A, ZBTB35, IFRD1, NRBF2, HDAC4, APOLD1, ZCCHC8, TGIF1,
METTL25B, ATG101, PIP5K1C, TRIM8, RNF103, TESC, TERF2, VPS4B, MKRN1, TES, CAB39L, BBX, SCAND1, KRCC1, KHDC4, GABARAPL1, FBXO7, RAB5B, MLYCD, PSPC1, LIN37, LOC127933115, NFE2L1, LRP10, H2AC7,
EGR1, MAP2K5, PXDC1, TIMP2, ANKRD10, TIMM22, NCOA3, FEM1C, EIF4EBP1, FBLN2, HERPUD1, IER3, C6orf89, PLEKHM2, MARCHF8, GTPBP2, SIRT1, RAB11FIP2, OXSR1, INHBE, WARS1, CSTF2T, IL1RAPL1, KLF4, STK38,
CAMLG, EDEM1, LCN2, PHF21A, PLEKHO2, PLGLB2, BRD2, IGF2R, PLEKHF1, LYRM1, DCAF8, PLSCR1, KMT5B, ABHD4, FCMR, ZFAND3, SPSB3, KDSR, STX4, MITF, COLGALT2, YY1AP1, ZMYM2, TIMM17B, IGFBP4,
SLC1A5, KCTD5, TP53BP2, H2BC4, ILK, NOP53, BECN1, ZNF419, PGPEP1, CDK19, ZCCHC24, DRAP1, ANXA5, ALDH8A1, DNMBP, KDM5A, STXBP2, SLC27A3, SH2D2A, SALL1, YIPF3, BICRAL, CREB5, MED13, DNAJB9,
S100A4, ANKRA2, OSGIN1, H2BC9, CAMTA2, MOGAT1, RNF220, TSG101, TRIB1, ZNF23, RNF41, KBTBD2, EIF1, COG4, TFE3, SYNE3, CALCOCO1, IRF2BP1, SMAD3, CEBPA, NKIRAS2, RELB, KLRC4-KLRK1, PRKRIP1, DDX5,
PRR14, GAA, ZFTA, DACH1, HECTD4, MMAB, S100A12, TNKS2, HSPBAP1, NUPR1, NAXD, JMJD1C, KDM7A, SPTAN1, NLRP4, TARS1, HAX1, ZNF354A, SLC30A1, SNX27, CANT1, SLC4A2, CDC34, UBXN6, TUT7,
SPAG7, SLC38A2, CXCL3, MARF1, DDB2, TESK2, PPP1R15A, SLC2A10, BLVRB, CSRNP2, GOLGA1, PSEN1, TRIOBP, BANP, KCMF1, ARMCX6, RNF113A, GRB14, NBPF3, CCPG1, CCNA1, B4GALT3, COG2, BDNF, RETN,
LIMS2, H2BC5, G0S2, EIF1B, UPP1, SLC6A9, WASF3, DYNC1LI2, NDE1, FAM168B, FGR, QSOX1, NT5E, ARID3A, LOC102724560, RRAGC, ZBTB39, CERS2, MSX2, KRT23, EP300, S100P, UBE2Q1, USP6NL, ARID4B,
ARL8B, MS4A3, CDKN1C, ZBTB20, TUFT1, MSH5, INPP1, ITCH, WBP1L, SYNRG, CHRD, BPTF, BSDC1, CLIC4, NMRK1, IGF2BP2, ZSCAN16, JADE1, LITAF, PERP, RHOT1, SEC24A, SOX13, ATOSB, HGD,
TTC4, NCOA6, RNF13, KCNK1, MID1IP1, STX5, KIFC3, TNPO1, DNAJB14, SRP19, DENND10, DNAL4, TOB1, CHD1, KLHL24, PBX1, IST1, PARG, GAREM1, KLHDC10, ZNF184, IP6K1, TCN1, YIPF1, UBE2H,
PRRG1, STX1A, CCL22, ARCN1, PLPP3, ARMCX3, FXR2, TFF1, RYBP, TWF2, OCLN, GPR137B, TNFAIP1, STAU1, PLPP6, TTBK2, KRT17, ARHGAP12, BRAF, CXCL1, RSPH10B2, RAB3GAP1, CEBPD, NGRN, PTPN12,
AZU1, GAD1, RMND5A, RBCK1, KIF21B, IRF2, CALB1, PROSER1, KIF3B, SGPP2, NPAS2, TM9SF2, USP25, MAFF, AGPAT4, ZRSR2, MAP2K1, KEAP1, NPC1, NLK, CFP, CBX6, NOTCH2NLB, HLA-A, DDX52,
GTF2E1, RABGEF1, CPT1B, ANKS1A, NELFA, WHR1, TNFAIP6, BRD1, VAMP4, GOLT1B, TTC17, RASGRP3, TBL1X, RBM12B, BCORL1, RASL11B, MYO5A, ZNF24, SART3, ANKRD12, DCP2, LYST, SEL1L, LOC124906748, RNF187,
CORO1C, WHRN, TMEM94, HS1BP3, PHLPP1, NNMT, TSKU, ADAM9, RBM15, PHKA1, IL17RA, RTN3, OSBP, RDH16, WDTC1, R3HDM2, EEIG1, MORC2, PLD3, RABAC1, SMG5, BAZ2B, SLC38A1, CST7, USP8,
SERTAD3, SARAF, TBC1D3G, TPST2, EGLN2, CXCL8, TFF3, ZBTB48, LCK, SERPINA4, ADAP1, P4HA2, TWNK, ANO1, BEST1, SEMA5A, SDCBP, SPRR2B, PDXDC1, TECPR2, JTB, ULBP2, CLIP1, ATMIN, TXNL4B,
TNFAIP8L2-SCNM1, RCN1, CSF3R, RNF111, ZC3H11B, BRINP2, PYGB, RB1CC1, CD55, TMEM260, MEX3C, CALCOCO2, SH3BP4, MNDA, DMWD, SLC38A12, PFDN2, FBN2, ARL4D, SDHAF1, SMAD2, GATA3, ASB8, CCNG2, RRAGD,
CEMIP2, RMC1, HIP1R, EDEM3, ZBTB38, VEZF1, AKR1C4, MBNL2, ANKRD11, EIF2AK3, SUPT6H, ZNF410, AIRIM, TRAM2, PNPLA2, DUSP4, GABARAP, INSL4, ZBTB5, SLC17A3, DEFA3, BIRC2, CYP2C8, PPM1B, ZNF506,
BACH2, BIN3, ZNF212, KIAA0040, TBL2, IL19, ADGRG3, CALU, ARID4A, TNFRSF12A, MATCAP2, SNAPC2, FEM1B, CCDC69, SEL1L3, GOSR1, GCLM, BIK, EXOC3, DENND4B, ATP6V0A1, MSANTD2, MXI1, ACKR1, AGAP4,
ZBTB40, TSSC4, ULK1, SEC62, HAL, TAX1BP1, OSBPL3, HLA-E, VPS9D1, FABP3, TM6SF1, PJA2, TRIM16, PPP2R5A, IGFBP1, CCDC88A, CBX4, NR1I3, EIF4A2, ELANE, ZNF45, SNX19, REPIN1, TRIM56, LAX1,
MON1B, ABHD18, CLDN1, EPN2, ZFC3H1, KIAA0319L, KIAA1614, G6PC1, AMOTL2, UMOD, EIF4G3, FCN1, RAB8B, ZHX2, ATG9A, TNXB, EFL1, DMPK, FRAT2, CFAP73

Decreased expression (766):
MSMO1 OXCT1 POLE2 PCNA UQCR10 TARBP1 SCCPDH HMGCS1 CDC45 ISOC1 ECD PFN1 NT5DC2 BZW2 OAT ALDOC MAPK13 PARP1 C1QBP TMEM50A PYGL CRYZ INSIG1 PSMG1 TMEM109
LDHD CD320 MCM6 DHRS11 SLC5A6 MYBL2 NDUFA9 HSD17B11 NSDHL TRAP1 SNRNP25 ORC3 TCERG1 IARS2 ZDHHC6 FABP5 HMGCR YARS2 DERA PCBD1 FXN DNM1L MCM4 UBR7 GINS2
KIF20A MRPL12 SH3D19 FDFT1 TRIP13 TUBB6 CETN2 HSPE1 DLAT COQ3 SOAT2 WDR77 DHFR BCS1L MAPKAPK3 ERCC6L FASN CENPX CCT5 CDK1 TLCD3A SNRPA PYCR3 DCK RFC3
PAFAH1B3 MRPS16 GFUS DDTL DTL COX16 CCNC CENPI BCKDHB SDHB MPHOSPH10 HNRNPA3 SKIC8 MCM10 CYP51A1 PHKB MDH1 GINS1 DHCR7 NDUFA7 EXO1 ASF1B SRSF3 SCGB1D1 ELOVL6
POP5 PFAS CHAF1B PEX3 MRPL16 SRSF2 TCTA PDSS1 PLEKHJ1 PGAM4 CHEK1 TTC27 MCM5 SQLE CDK4 HS2ST1 LSM6 RPA3 TAF9B MRPL39 DCTPP1 ANAPC1 RALGDS NIPSNAP1 GYS1
LYRM2 PCLAF HMGN2 LMBR1 PNPO RAD51AP1 TIMM8A PSIP1 BHLHE40 GLO1 GTF2A2 NUDT15 POLA2 ZFYVE21 SUV39H1 MED21 RSU1 DUT NELFCD DUSP11 SDHAF3 IDI1 SLBP PAGR1 MOCS2
UNG TSPAN6 MVD CBR3 PCCB HEMK2 SNX7 NLRP2B HADH HSD17B7 TMEM230 NCAPG2 FEN1 MLH1 HOXA5 SLC25A1 RRM1 CDC6 IPO4 TK1 HAT1 DONSON ATP5PB CYCS DSN1
MYO19 RBMX CLN6 SCML2 POLR3K STK25 AURKB ACOD1 HPRT1 DSCC1 CCNA2 ACSL3 RFC2 ABHD11 PRELID3B POLD1 MCMBP SDHD POLA1 IFT57 TRMT5 PRMT7 NUP205 MCM7 NUP85
MRTO4 ZC2HC1A MDFIC NME1 DNAJC9 TMEM177 ATP5MC1 MSH2 LRRC40 CDCA3 DMAC2L SLC25A10 SHPK SNRPD2 UQCRC2 CLNS1A HAUS7 BLVRA TMEM14A VBP1 FN3KRP SMYD2 BTG3 NARS2 ELAC2
ITGB1BP1 WFDC2 LRIG1 MCM3 ERG28 MSH6 DARS2 CCNE2 MRPL3 QTRT1 GTF3C2 PSMC1 FIRRM COA4 NME4 TUBGCP5 MRPL11 ADAMDEC1 IFITM3 SPAG16 PKIA SRMS GPHN UXT SETMAR
CLCC1 PSMD1 PCYT2 TUBA1B AP4M1 MTHFD1 CDC42 NDUFB6 RFC5 IL13RA2 RPP40 ATG5 PDHA1 HTR3A ATP5PF TEAD4 GPAA1 MBOAT2 PXMP4 BCL7C TP53RK GINS3 DNMT1 ANAPC15 ATIC
MRPL15 FASTKD3 LAS1L GCG POLR2K STMN1 APOO SPC25 FAAP100 SNRPE POLR2L CHAF1A WDR70 FERRY3 PSMA3 IL18 HDAC2 OIP5 AMDHD2 CDCA4 NUS1 DCLRE1B NDUFB2 CENPM NUSAP1
INTS3 OXA1L EPM2AIP1 UCHL5 SNRPA1 OSGEP NDUFS3 MT2A LSM3 HIBCH CHP2 NUP62 SLC25A12 MAB21L2 TMEM135 RUSC1 FPGS RTL10 HERC6 DTYMK DPP3 UBE2C DPYD ACLY ECHDC1
MIS18A LGALS3BP UBE2N FUS ATP5MC3 LDLR SMIM44 TOP2A CLCN2 AKR7A2 EPHB2 CD58 B4GALT6 ARHGDIB FAH NASP ATP5PO MTR GET1 UGT2B17 DHRS7 FERMT1 TUBA1C CSE1L TMEM106C
PCMT1 PIK3R4 NUBPL BARD1 ASTE1 MAP3K6 SCD ADISSP SNU13 ALDH7A1 PMS1 NDUFAF4 CCNF XRCC5 GTF3C4 LMNB1 PAICS PUS7 SIGMAR1 NXT1 TUSC3 LSM2 DUOX1 ITGAE RPS21
SMYD3 BCAP29 PPP1CB CGREF1 NUP160 NCS1 ATP2C1 CPNE3 PGM1 STEAP3 TM7SF3 SIVA1 ABCA3 SELENOT ZNF586 UFD1 PRPF4 EIPR1 DHCR24 BRCC3 PAXIP1 NF2 MYCBP DECR1 ANOS1
URB2 PRMT1 RBL1 DGKH TOMM6 HSPB1 PPA1 E2F8 PRPS1L1 ACACA SLC2A6 NAP1L4 ARHGAP44 BORCS8 VASH2 SMIM8 PRKDC ACSL5 TUBA3C FGFBP1 SUB1 LRPPRC JPT2 UBA7 COG7
DEAF1 PRR5L ATXN7L1 MICA NAT10 GTPBP8 RAN GINS4 ELP5 RAD54L FASTKD1 TIMM23 NCLN WDR76 VRK1 SSBP1 GPD1L ATAD3A TEDC2 PSMA1 B4GAT1 WDR12 SRSF8 BAALC MRPL40
ANKRD40CL CLCA1 KCTD20 SYPL1 SCG2 IFITM1 P3H4 TMEM50B SST CSTF2 MRS2 CAND1 SRI KNTC1 SNRPG ANO10 ORC6 TENM4 PRR15L ID3 NCAPH TXNDC9 SELENOW SINHCAF ALDH18A1
MCTS1 SRP9 TUBA1A GTF2H5 THAP4 MRPS27 THEM6 TOMM22 POLE3 PDCD5 CKLF-CMTM1 HACD2 PLGRKT KDM1A ABCE1 EIF4E SLC35A3 NTAQ1 SEC23A NUP93 ERGIC2 PCIF1 MYBBP1A LPCAT1 SUGCT
MRPL17 SCARA3 DNAJC15 LGR4 SNRPC SPON1 APEX1 FANCI TSPAN13 NMI CASP5 MRPS2 ARPC1A PEX2 CENPS-CORT PSMD6 CA9 PGAP2 VANGL1 SLC17A6 RFC4 FASTKD2 HAPLN1 TRIM22 KIFAP3
RABEPK AAMP PIGZ TCOF1 CEP15 PDHB ABHD14A SNX3 NDRG3 GPA33 PTGER4 LAMP5 HSPA8 ELAVL1 ALDH1B1 IFRD2 PEX10 BOP1 RBBP9 UBE2G2 POLR2F NDUFAF3 CCDC134 NAE1 HEATR3
SDF2L1 YEATS4 STAU2 MEP1A TIA1 THTPA PWP2 PYDC1 TAX1BP3 TRMT2B NUP133 GLB1L2 GMPPB DENND1A DFFB NAA10 DGUOK EXOSC2 SRSF1 UFM1 DNTT NSMCE4A GCSH KRT20 MSN
SRSF7 SCML1 TNFRSF8 MRPS35 CYP20A1 SARS2 TP53 CETN3 SMYD5 GCFC2 CACNA2D2 UBA5 MED6 ETFB SNRPF THOP1 TENT5A ZNF207 NDUFA10 PPIC YWHAH CENPN LSM7 FABP6 NUP54
HSPD1 MGMT CTNNBIP1 MAIP1 ZG16 FANCG SRRT DDX1 PRDX4 PPIP5K1 NHP2 GAMT RRM2 KIF11 IDE PIMREG HOXA7 MST1R ATAD2 LOC102724594 FKBP1A TSFM AIDA RBMS1 LGALS9C
TRA2B NDUFB3 NVL LOC128966570 GSTA4 KAT2A MRPL20 CDC25C BDH1 TFRC LANCL1 FKBP5 METTL8 EXT2 DPM1 PDCD2 PDLIM2 PFDN1 NINJ2 DUSP2 ASL CYREN PRPF31 SLC29A2 NDUFA8
IRAK1 NDUFA1 TWSG1 BAG3 GAL3ST4 SPIN2B LPCAT3 MXRA7 KPNA3 SF3A3 TSEN34 CRYGC TMX1 CD34 INSL5 UMPS ADRB2 GLMN SRRM1 TMEM35B OGFOD3 SNRPD3 TRMT11 CHORDC1 NSG1
SLC25A32 FASTKD5 C1QTNF3 TIMM8B LGALSL AHCYL2 CASP8AP2 TIMM10B CACYBP LSM5 TCP1 THAP12 RBM12 ADAMTS3 FADS2 TBL3 SLC10A2 NUP88 MSH3 SPRED2 NUP107 LPIN1 ACTL6A TACR1 PDE3A
LCP2 ARL17B TRNAU1AP APEH SLC39A4 SEH1L HSD11B2 TUBGCP4 HIKESHI WDHD1 ZWILCH RHOT2 CEP192 ASF1A IFIT1 CHRNA5 MRPL18 CAPRIN1 NTHL1 LAPTM4B NCKAP1 TIGAR MTREX XRCC3 SLIRP
TM2D3 XRCC4 SHQ1 TMBIM4 EDN3 LARS2 CAAP1 OSBPL7 ACO2 UBIAD1 GAS2 TRMT2A NUDT9 MAD2L1 PER3 RBM3 SF3B3 BAG2 EIF2B3 CHODL RFTN1 RAB27A ODAM CRTAP ARMCX5
PDIA6 TRIM14 GPATCH2 CNN3 PRPF19 CIB2 AKT1 PTS BID HSPA14 CCNG1 MYO5C AP1B1 DKC1 PGK1 THOC7
